Organism: Homo sapiens
Source: Harmonizome dataset LINCS L1000 CMAP Signatures of Differentially Expressed Genes for Small Molecules
Set type: small molecule perturbation
Association: gene-small molecule associations by differential expression of gene following small molecule perturbation
Measurement: gene expression by L1000 assay

Increased expression (163):
GLS, 1060P11.3, CCDC28A, MAP1LC3B, UAP1L1, CSNK2A2, GNPDA1, CLTA, RAP1GAP, ENPP2, LAMP1, SLC35E3, HDAC5, IRS2, KLF6, PPP2R3C, CFD, F13A1, SLC25A14, STX7, FXYD2, GADD45A, ANK3, IRAG2, RSRP1,
TXNIP, NOP53, NEDD4L, CDK19, NEU1, IFRD1, CRIP1, HOXC6, CCNG2, ANKRD12, LOC399491, N4BP2L2, PSMB8, CDK2AP2, SSH3, CLK4, JUN, CAPN3, SPAG9, ZDHHC11, CD24, RAB29, ZFP36, PDK4, RRAGD,
GOLGA8H, RETREG2, GNS, DCLK1, HEXA, NEAT1, RELB, ZNF292, FOXG1, KCNJ15, SKAP2, PLCG2, RRAGC, SLC38A6, GRN, NPC2, IGF2BP3, MCOLN1, WASHC4, NPC1, GAB2, TCN1, MTMR11, COL9A3, KDM3A,
HMOX1, SRD5A1, FOXO4, MXI1, FOXO3, LETMD1, SCNN1A, CYB5R1, PNRC1, PNMA2, FABP3, ATP6V1C1, SNHG32, MEF2C, ZSWIM8, OSBPL1A, TSPAN4, TSC22D3, HTATIP2, SULT1C2, NT5C2, PARP6, MAFF, LAMP2, CD9,
VDAC1, ZNF277, CCDC93, PILRB, IDS, EIF4B, PAN2, FAM50A, TAF1D, GSN, DDIT3, DMTF1, CTSA, TTC17, YPEL5, STX1A, PKD1P1, RB1CC1, PRKCSH, HLA-E, CHKA, SERPINI1, SQSTM1, PSPC1, HSPBAP1,
H2BC8, POLD4, NUPR1, RBKS, TPP1, SLC6A15, VNN1, DALRD3, SFRP4, CHI3L1, CCNB1IP1, TCTA, HS1BP3, HBP1, SYT1, DNAJB2, GPNMB, OFD1, RABAC1, RIOK3, LGALS3, RAD9A, GTF2H1, AMDHD2, SAT1,
VAT1, SLC38A1, ATF4, IGBP1, SLC16A6, KLHL24, TBC1D15, UPP1, OGA, GOLGA8A, GOLGB1, SRSF7, PPP1R15A

Decreased expression (97):
- STK10 (serine/threonine kinase 10)
- FABP1 (fatty acid binding protein 1)
- TNC (tenascin C)
- CNN3 (calponin 3)
- CCL2 (C-C motif chemokine ligand 2)
- TIMELESS (timeless circadian regulator)
- HS3ST1 (heparan sulfate-glucosamine 3-sulfotransferase 1)
- POSTN (periostin)
- RFC3 (replication factor C subunit 3)
- MCAM (melanoma cell adhesion molecule)
- TFDP1 (transcription factor Dp-1)
- CCND1 (cyclin D1)
- COL4A5 (collagen type IV alpha 5 chain)
- SORD (sorbitol dehydrogenase)
- THBS1 (thrombospondin 1)
- TRIM14 (tripartite motif containing 14)
- TFRC (transferrin receptor)
- NME4 (NME/NM23 nucleoside diphosphate kinase 4)
- ELAVL1 (ELAV like RNA binding protein 1)
- FABP5 (fatty acid binding protein 5)
- SELL (selectin L)
- HMBS (hydroxymethylbilane synthase)
- FJX1 (four-jointed box kinase 1)
- SERTAD2 (SERTA domain containing 2)
- SPTSSA (serine palmitoyltransferase small subunit A)
- MCM3 (minichromosome maintenance complex component 3)
- DDIT4 (DNA damage inducible transcript 4)
- SIK1 (salt inducible kinase 1)
- SLC16A1 (solute carrier family 16 member 1)
- EPB41L2 (erythrocyte membrane protein band 4.1 like 2)
- ALDH1A2 (aldehyde dehydrogenase 1 family member A2)
- ID1 (inhibitor of DNA binding 1)
- ITM2A (integral membrane protein 2A)
- SKP2 (S-phase kinase associated protein 2)
- HES1 (hes family bHLH transcription factor 1)
- MCM6 (minichromosome maintenance complex component 6)
- LMNB1 (lamin B1)
- MYCBP (MYC binding protein)
- ACKR3 (atypical chemokine receptor 3)
- EIF5A (eukaryotic translation initiation factor 5A)
- TSEN2 (tRNA splicing endonuclease subunit 2)
- S100A7 (S100 calcium binding protein A7)
- PHGDH (phosphoglycerate dehydrogenase)
- CSTA (cystatin A)
- BCHE (butyrylcholinesterase)
- PLOD2 (procollagen-lysine,2-oxoglutarate 5-dioxygenase 2)
- TIAM1 (TIAM Rac1 associated GEF 1)
- HAT1 (histone acetyltransferase 1)
- ABCD3 (ATP binding cassette subfamily D member 3)
- NELL2 (neural EGFL like 2)
- IGFBP3 (insulin like growth factor binding protein 3)
- CDC25A (cell division cycle 25A)
- TUBG1 (tubulin gamma 1)
- CDK1 (cyclin dependent kinase 1)
- CDK2 (cyclin dependent kinase 2)
- SUB1 (SUB1 regulator of transcription)
- GJA1 (gap junction protein alpha 1)
- COL3A1 (collagen type III alpha 1 chain)
- DDX21 (DExD-box helicase 21)
- TMEM97 (transmembrane protein 97)
- ARL4C (ARF like GTPase 4C)
- MPZL2 (myelin protein zero like 2)
- ITGA4 (integrin subunit alpha 4)
- ACLY (ATP citrate lyase)
- LEF1 (lymphoid enhancer binding factor 1)
- ATP1B1 (ATPase Na+/K+ transporting subunit beta 1)
- LMO2 (LIM domain only 2)
- ARHGDIB (Rho GDP dissociation inhibitor beta)
- GBP1 (guanylate binding protein 1)
- COL4A1 (collagen type IV alpha 1 chain)
- COL15A1 (collagen type XV alpha 1 chain)
- PAICS (phosphoribosylaminoimidazole carboxylase and phosphoribosylaminoimidazolesuccinocarboxamide synthase)
- HDGFL3 (HDGF like 3)
- IGFBP5 (insulin like growth factor binding protein 5)
- PSPH (phosphoserine phosphatase)
- NLRP2 (NLR family pyrin domain containing 2)
- ID3 (inhibitor of DNA binding 3)
- MCM10 (minichromosome maintenance 10 replication initiation factor)
- COL4A2 (collagen type IV alpha 2 chain)
- MYH10 (myosin heavy chain 10)
- ME2 (malic enzyme 2)
- GINS1 (GINS complex subunit 1)
- PCK1 (phosphoenolpyruvate carboxykinase 1)
- MRPL19 (mitochondrial ribosomal protein L19)
- ATAD2 (ATPase family AAA domain containing 2)
- NR2F2 (nuclear receptor subfamily 2 group F member 2)
- EPB41L3 (erythrocyte membrane protein band 4.1 like 3)
- CCNA2 (cyclin A2)
- HNRNPAB (heterogeneous nuclear ribonucleoprotein A/B)
- PLAC8 (placenta associated 8)
- EIF4E (eukaryotic translation initiation factor 4E)
- HPRT1 (hypoxanthine phosphoribosyltransferase 1)
- G3BP1 (G3BP stress granule assembly factor 1)
- PIK3R1 (phosphoinositide-3-kinase regulatory subunit 1)
- PCNA (proliferating cell nuclear antigen)
- ALDH1A3 (aldehyde dehydrogenase 1 family member A3)
- CCND2 (cyclin D2)

Gene list: BRD-K68174511_torin-2_HCC515_24_h_3.33_um
